Set: Atac-Seq Vivo Immune Zika GSE123541 6
Species: Homo sapiens
Database: Enrichr library RNAseq Automatic GEO Signatures Human
Study: GSE123541
Set type: genes differentially expressed between conditions of a GEO RNA-seq study

Up-regulated or higher (250):
ABCA1 ABI3 AC079325.6 ACE ACP2 ADA ADGRE3 AIF1 AIG1 ALDH16A1 AMDHD2 APOBEC3B ARAP2 ARRB1 ASPHD2 ATF5 ATP1B1 BATF3 BIRC3 C1QA C1QB C3AR1 C9orf78 CALHM6 CALML4
CAMK1 CASP5 CASP7 CBFA2T3 CCRL2 CD300A CD79B CDC42EP2 CDC42EP4 CDH23 CDKN1C CEACAM3 CENPE CENPN CERKL CH507-9B2.4 CHST7 CKB CKS1B CLEC4F CLIC2 CMKLR1 CREBL2 CSF1R CSK
CTSL CX3CR1 CXCL10 CXCL16 CYB561 CYP4F22 CYTH4 DAGLA DCTPP1 DDAH2 DDB2 DEGS2 DHRS9 DOCK10 DRAP1 DUSP5 DUSP7 EFNB1 ELMO2 EML4 ENHO EPB41L2 EPB41L3 EPS8 ERAP2
EVL EZR FAM110A FCGR2B FCGR2C FCGR3A FGFRL1 FMNL2 FPR3 FZD1 GBP4 GCH1 GFRA2 GGACT GNGT2 GPBAR1 GUCY1A1 HEG1 HES4 HIC1 HLA-DPA1 HLA-DPB1 HLA-DRA HLA-DRB3 HMOX1
HSPA6 HSPA7 HSPB1 HSPH1 ICAM2 IDO1 IER5 IKZF1 IL21R IL2RG IL3RA INSIG1 ITGA4 JADE2 KLF12 KLF2 KSR1 LILRB1 LPAR6 LTB LYNX1 MAF MARCKS MARCKSL1 MCOLN1
MFSD12 MGLL MLC1 MMP24 MOV10 MS4A7 MSR1 MTHFD2 MTSS1 MYOF NAB2 NAP1L1 NEDD9 NEURL1 NR1H3 NR4A1 NSMF NUB1 PACSIN2 PAG1 PEA15 PFKFB2 PGGHG PHC1 PHETA1
PHF19 PHOSPHO1 PHTF2 PIK3AP1 PITPNM1 PKN1 PLAGL2 PLD4 PLXNA1 PMVK POFUT1 PPARGC1B PPCDC PRADC1 PRDM1 PRMT2IP PRR29 PRR5 PRR5L PSME2 PTGER4 PTGIR PTP4A3 RAB29 RAP2A
RASA4 RBBP8 RFTN1 RGL1 RGS12 RHOB RHOC RNASET2 RNF141 RNF149 RP11-552F3.12 RPP25 RRAS RUBCNL RUNX3 RYBP SASH1 SCFD2 SCIMP SECTM1 SEPTIN9 SESN1 SETBP1 SFMBT2 SGPP1
SH2B3 SH2D3C SH3RF1 SIDT2 SIGLEC10 SLAMF7 SLC1A4 SLC25A25 SLC28A3 SLC29A1 SLC2A6 SLC39A13 SLC44A2 SLC46A1 SMYD5 SNED1 SNN SNX24 SNX9 SORBS3 SPN SPRED1 SRBD1 ST3GAL5 TAGLN
TBC1D10A TBC1D10C TBC1D8 TCF7L2 TCTA TIFAB TLR10 TMC6 TMEM134 TNFRSF1B TNFRSF8 TRAF4 TRANK1 TRNP1 TSPYL3 UBASH3B ULK2 UTRN VASH1 VSIG4 WARS1 XYLT1 ZBTB4 ZMYND15 ZNF703

Down-regulated or lower (250):
ABHD5, ACAP1, ADAM19, ADAM28, ADAM9, ADAMTS5, ADHFE1, ALDH1A1, ALOX15B, ALOX5AP, ANG, ANXA1, ANXA8, APLP2, ARHGAP24, ARMH1, ASGR2, ASPH, ATN1, ATP6V0A1, ATP6V1A, BPI, BST1, C1orf115, CACNA2D4,
CAVIN3, CCNB1IP1, CCR2, CD163, CD36, CD99, CDA, CDC42EP1, CES1, CH17-472G23.2, CH17-472G23.4, CHRFAM7A, CKAP4, CLEC4D, CLMN, CLTCL1, CMTM4, CPAMD8, CPD, CPT1B, CR1, CREB5, CREG1, CRISPLD2, CRLS1,
CRTC3, CSMD1, CTD-2192J16.20, CXXC5, CYP1B1, DENND4A, DGAT2, DGKA, DGKD, EIF4G3, ELOVL5, EMB, EMP1, ENC1, EPHB3, EVC, F13A1, F2RL1, F5, FAH, FAM117A, FAM217B, FBN2, FBXO9, FMO5,
FNTB, FSCN1, FZD2, GAPDH, GAS7, GASK1B, GCA, GM2A, GPATCH11, GSDME, GTF2IP4, GUSBP3, HAAO, HIPK2, HMGB2, HP, HTRA1, IDH1, IGFBP2, ITGAM, ITPR1, IVNS1ABP, KCTD3, KIAA0040, KIAA0319L,
KIF13A, LAMC1, LBR, LHFPL2, LIN7A, LONRF3, LPGAT1, LPL, MAFG, MAGEF1, MAP2K6, MAPK13, MAPK14, MBD4, MCEMP1, MEGF9, METTL9, MFSD6, MGST1, MICAL2, MPO, MPP7, MT1F, MTARC1, MTMR3,
NAIP, NEK4, NFE2, NFIA, NLRP12, NME8, NREP, NRG1, NT5DC2, NTSR1, NUCB2, PADI2, PADI4, PAM, PARP8, PC, PCNX1, PDE4D, PDIA5, PDSS1, PELI2, PGD, PHF21A, PIP4P2, PLA2G7,
PLAAT3, PLBD1, PLD1, PLP2, PNPLA1, POLL, PPM1H, PRKD3, PROK2, PTPN22, PWWP2A, PYGL, QPCT, RAB27A, RAB44, RAPGEF2, RBMS2, RFLNB, RFX2, RNASE1, RNASE2, RNASE3, RNF24, RP11-34P13.15, RP11-434D12.1,
RP11-497H16.7, RP11-848G14.5, RP13-726E6.2, RUNX2, RXFP2, S100A12, S100A8, S100A9, S1PR3, SCPEP1, SEL1L3, SELL, SEMA3C, SENP3, SERPINB1, SERPINB10, SERPINB2, SHROOM1, SLC22A15, SLC22A16, SLC22A4, SLC25A37, SLC2A3, SLC2A9, SLC40A1,
SLC43A1, SLC44A1, SLC48A1, SLC9A7P1, SLCO4C1, SMG1P1, SMIM3, SNTB1, SPIDR, SPOCK1, SPTBN1, ST20, STEAP4, STN1, STX3, SYCP2, SYNGR1, SYTL3, TDRD6, TDRD9, TEX2, TMEM121B, TMEM144, TMEM150B, TMEM167A,
TMEM170B, TMEM245, TMEM38A, TMEM62, TMEM71, TMEM8B, TMTC2, TNFSF8, TPCN1, TRIM7, TRPM2, TRPS1, TSPAN2, TTLL4, URGCP-MRPS24, VCAN, VNN1, VNN2, VNN3P, WLS, ZBED11, ZBED3, ZHX3, ZNF487, ZNF697
